Gene set: LJP006 LNCAP 24H-withaferin-a-3.33
Species: Homo sapiens
Database: Enrichr library LINCS L1000 Chem Pert
Set type: genes differentially expressed after treatment with a drug or compound
Resource: https://clue.io/

Up-regulated or higher (112):
ABCC3 ABCC5 ADIPOR2 ADM AKAP8L AKR1B10 AKR1C1 AKR1C2 AKR1C3 ALCAM AMDHD2 AQP3 BAMBI CA2 CAB39 CADM1 CBLB CBR1 CBR3 CCPG1 CD55 CDKN1A CEBPB CEMIP2 CTSD
CTSE CXCL6 DDR1 DENND1B DNAJB2 DSC2 EGF ELL2 EPHX1 EPS8 FGF13 FOXJ3 FOXO4 FTH1 G6PD GABARAPL1 GCLC GCLM GDF15 GPX2 GRN H1-2 H2AC6 H2BC21 H2BC4
H2BC5 H3C10 HMOX1 HSPB8 ID4 IDS JCHAIN KDM3A KEAP1 KIF5B KRT6A LCN2 LYPD1 MAN1A1 MAPKAPK2 ME1 MIR22HG MVP MYO10 NEU1 NQO1 NRCAM NUPR1 P3H2 PAPSS2
PBXIP1 PDZK1IP1 PEG10 POLD4 PTGS2 PTHLH PXN QPRT RAB32 RIT1 RNASE1 RND1 S100P SAT1 SCD SEL1L3 SLC44A4 SLC7A11 SLC7A8 SQSTM1 STAB1 TALDO1 TENT5A TFE3 TGFBI
TLE1 TNFRSF21 TOX3 TPP1 TUBB2A TXNRD1 UCHL1 WNK1 WSB1 WWP1 YPEL5 ZFP36

Down-regulated or lower (132):
NME1, ANO1, LAMB1, FERMT1, GAL, NEFH, SPDEF, NCAPD3, SRSF7, SNAP25, ADD3, NFIB, TFPI2, RBM3, UBE2C, CDCA4, CILP, ENO1, IGFBP7, CCNE2, IFITM3, HELLS, NREP, MACROD1, CDK2,
ACTA2, OXA1L, SFRP1, ESR1, PBK, FBLN1, SYNCRIP, BDH1, WASHC4, PCLAF, ETV1, KRT7, CDC20, KIF20A, GATA3, CHEK2, MCAM, FAR2, DPT, RRM2, ARHGDIB, PAFAH1B3, SFRP4, GABRP, COL3A1,
PTTG1, DTL, CCNA2, TPX2, STMN2, MCM7, MCM3, TMSB15A, MME, C3, FBL, TMPO, CPNE3, CENPU, KCTD12, RANBP1, PDIA5, CENPF, EFEMP1, KIF18B, MXRA5, DCT, RRS1, STMN1, DCN,
CD320, TYMS, PAICS, DHFR, TRMT5, SRSF6, PCNA, SAMHD1, JAG2, SKP2, TRIP13, MYCBP2, MCM2, ALDH1A3, FEN1, PTCH1, FANCI, GINS2, MYB, COL15A1, LDHB, LGR5, PNP, CDC45, MELK,
RARRES1, IMPDH2, DPYD, BCHE, LMNB1, ZWINT, DDAH1, LTF, HMGB2, LRIG1, MYC, RFC3, RFC5, GINS1, MCM6, MAD2L1, MGP, TMEM97, NUSAP1, CDK1, MCM4, PTGDS, SNRPD1, HOXA10, TOP2A,
GNG11, HOMER2, MTHFD1, SLC5A6, PSIP1, MBP, IGF1
